CPC006 SKLU1 6H-manumycin a-9.08
Homo sapiens, Enrichr library LINCS L1000 Chem Pert

Set type: genes differentially expressed after treatment with a drug or compound
Resource: https://clue.io/

Up-regulated or higher (109):
- AAK1 (AP2 associated kinase 1)
- ABCD3 (ATP binding cassette subfamily D member 3)
- ABI2 (abl interactor 2)
- ADAMTS7 (ADAM metallopeptidase with thrombospondin type 1 motif 7)
- ADAMTS8 (ADAM metallopeptidase with thrombospondin type 1 motif 8)
- ADCK2 (aarF domain containing kinase 2)
- ADCYAP1 (adenylate cyclase activating polypeptide 1)
- ADRA1A (adrenoceptor alpha 1A)
- AP2S1 (adaptor related protein complex 2 subunit sigma 1)
- AP3S2 (adaptor related protein complex 3 subunit sigma 2)
- APMAP (adipocyte plasma membrane associated protein)
- APOE (apolipoprotein E)
- ARFGAP1 (ARF GTPase activating protein 1)
- ARHGAP33 (Rho GTPase activating protein 33)
- ARHGAP35 (Rho GTPase activating protein 35)
- ATP2B3 (ATPase plasma membrane Ca2+ transporting 3)
- AURKA (aurora kinase A)
- C5 (complement C5)
- CALU (calumenin)
- CCDC59 (coiled-coil domain containing 59)
- CD163 (CD163 molecule)
- CD44 (CD44 molecule (IN blood group))
- CDC14B (cell division cycle 14B)
- CFH (complement factor H)
- CLEC7A (C-type lectin domain containing 7A)
- CLIP1 (CAP-Gly domain containing linker protein 1)
- COPZ2 (coat protein complex I subunit zeta 2)
- DDX28 (DEAD-box helicase 28)
- DICER1 (dicer 1, ribonuclease III)
- DNTTIP2 (deoxynucleotidyltransferase terminal interacting protein 2)
- DTL (denticleless E3 ubiquitin protein ligase adapter)
- ECPAS (Ecm29 proteasome adaptor and scaffold)
- EIF5A (eukaryotic translation initiation factor 5A)
- EN1 (engrailed homeobox 1)
- ENPP1 (ectonucleotide pyrophosphatase/phosphodiesterase 1)
- ESR1 (estrogen receptor 1)
- FAM234B (family with sequence similarity 234 member B)
- FUT9 (fucosyltransferase 9)
- GAPDH (glyceraldehyde-3-phosphate dehydrogenase)
- GOLGA2 (golgin A2)
- GRWD1 (glutamate rich WD repeat containing 1)
- GTF2E2 (general transcription factor IIE subunit 2)
- HBB (hemoglobin subunit beta)
- HLA-DRA (major histocompatibility complex, class II, DR alpha)
- HNRNPA3 (heterogeneous nuclear ribonucleoprotein A3)
- HOXB8 (homeobox B8)
- HSP90B1 (heat shock protein 90 beta family member 1)
- IGHD (immunoglobulin heavy constant delta)
- ISOC1 (isochorismatase domain containing 1)
- ITGA5 (integrin subunit alpha 5)
- ITGA6 (integrin subunit alpha 6)
- ITGB3 (integrin subunit beta 3)
- JUN (Jun proto-oncogene, AP-1 transcription factor subunit)
- KCNK5 (potassium two pore domain channel subfamily K member 5)
- KDM4A (lysine demethylase 4A)
- KERA (keratocan)
- KIAA0319 (KIAA0319)
- KLHL20 (kelch like family member 20)
- KLHL26 (kelch like family member 26)
- L1CAM (L1 cell adhesion molecule)
- LETM1 (leucine zipper and EF-hand containing transmembrane protein 1)
- LHCGR (luteinizing hormone/choriogonadotropin receptor)
- LOC145678
- LRTM1 (leucine rich repeat transmembrane protein 1)
- MIF (macrophage migration inhibitory factor)
- MIS18A (MIS18 kinetochore protein A)
- MLNR (motilin receptor)
- MRPS12 (mitochondrial ribosomal protein S12)
- NEMP1 (nuclear envelope integral membrane protein 1)
- NOX4 (NADPH oxidase 4)
- NPR2 (natriuretic peptide receptor 2)
- NPTN (neuroplastin)
- NQO2 (N-ribosyldihydronicotinamide:quinone dehydrogenase 2)
- NRG1 (neuregulin 1)
- NRIP3 (nuclear receptor interacting protein 3)
- NRP1 (neuropilin 1)
- NRP2 (neuropilin 2)
- PARD3 (par-3 family cell polarity regulator)
- PDE3B (phosphodiesterase 3B)
- PKP3 (plakophilin 3)
- PPFIBP2 (PPFIB scaffold protein 2)
- PPP2R5B (protein phosphatase 2 regulatory subunit B'beta)
- PPP2R5C (protein phosphatase 2 regulatory subunit B'gamma)
- PRCP (prolylcarboxypeptidase)
- PTK2B (protein tyrosine kinase 2 beta)
- PTMA (prothymosin alpha)
- RALBP1 (ralA binding protein 1)
- RBM8A (RNA binding motif protein 8A)
- SFI1 (SFI1 centrin binding protein)
- SFN (stratifin)
- SIGLEC8 (sialic acid binding Ig like lectin 8)
- SLC30A3 (solute carrier family 30 member 3)
- SLCO5A1 (solute carrier organic anion transporter family member 5A1)
- SMYD3 (SET and MYND domain containing 3)
- SPACA9 (sperm acrosome associated 9)
- SPICE1 (spindle and centriole associated protein 1)
- STX1A (syntaxin 1A)
- TAPBPL (TAP binding protein like)
- TCP10L3 (t-complex 10 like 3 (pseudogene))
- TJAP1 (tight junction associated protein 1)
- TM4SF1 (transmembrane 4 L six family member 1)
- TMEM97 (transmembrane protein 97)
- TNK2 (tyrosine kinase non receptor 2)
- TRAM2 (translocation associated membrane protein 2)
- VIPAS39 (VPS33B interacting protein, apical-basolateral polarity regulator, spe-39 homolog)
- WWOX (WW domain containing oxidoreductase)
- YIPF1 (Yip1 domain family member 1)
- YRDC (yrdC N6-threonylcarbamoyltransferase domain containing)
- ZNF586 (zinc finger protein 586)

Down-regulated or lower (50):
ACTL7A, ADAM28, ADSL, AMIGO2, AMMECR1, APC2, ASAP3, ASMT, ATXN7L1, BAIAP3, BFAR, BMP10, C1orf35, CACNB1, CD1E, CENPS, CLINT1, COPB2, CPS1, CRYZ, CYP1A2, CYP51A1, DAXX, DHX29, DLK2,
DNAJC22, DYNLL1, EEF1D, EPOR, EPRS1, EVA1B, F3, FLT1, FPGS, FXYD5, GAB2, GINS1, GPAA1, HPCAL4, HRH3, IL6ST, ILK, KDSR, MTERF3, PLA2G15, RAI14, RMC1, STAT5B, TNFRSF4, UBE3C
